CPC014 MCF7 6H-BRD-K64857848-10.0
Homo sapiens, Enrichr library LINCS L1000 Chem Pert

Set type: genes differentially expressed after treatment with a drug or compound
Resource: https://clue.io/

Up-regulated or higher (129):
AAK1, DNAJC6, EI24, COL18A1, DKC1, KCNJ12, NOTCH1, ZC3H7B, CRCT1, ANKRA2, ARHGAP33, COCH, TANC2, GSTM1, GGA2, CA5BP1, ATP6V1E1, MAP2K2, LTBP4, EIF2B3, GHR, BLMH, CMA1, PNP, DYRK2,
HEMK1, MEIS3P1, CA12, ALG12, HBS1L, DECR2, NRF1, CYP1A2, ATP6V0A2, ANGEL2, MEAK7, KAZALD1, NCR3, WWC2, CCKBR, ZXDB, HNRNPAB, C1orf116, DCAF11, LIMCH1, CAPG, TASL, ALAD, RAB3GAP2, LDLRAP1,
GNAI3, GMFB, NSG2, CYP2C9, FXYD2, AOX1, EDEM3, CCND2, IL6ST, ELP4, CAV1, DAPK1, ATN1, OGFRL1, FAM53B, HAB1, SHTN1, GET3, CFH, PTGDR, TALDO1, ITGA4, ZWINT, EN1, CYP4F11,
AKR1B1, FRS2, FOXJ2, PAGR1, APOBEC3A, CDC5L, TCP10L3, CMTM6, KIF15, KIR3DL1, EPOR, DKFZP434A062, BAX, ENDOU, TEAD3, CDC14A, AP1S1, HUS1, CDC45, P4HA2, BRMS1, CCR9, ITCH, ITIH4, POU3F2,
DNAJC22, TCP11L1, DENND5B, TLCD3A, FAM182B, ABCC3, DPM2, DHRS12, APBB2, CTNNA1, RAD50, OGT, CRISP1, ARHGAP28, VWA7, DPT, CDS2, NABP1, C2CD2L, DTX2, BAP1, AMDHD2, CYP2E1, PATJ, PPP6R1,
TAF1A, PKP3, BIN3, APPBP2

Down-regulated or lower (101):
AAGAB ACHE ACTR2 ACTR5 ADAM12 ADD3 ADK AFF1 AGK ALDH3B1 ALMS1 ANKHD1 ARHGAP32 ARID4B ARL3 ASAH1 ASPN ATP2A3 ATP2C1 ATP6V0C ATP6V1D BEGAIN CALM1 CALU CASP2
CASP3 CCDC68 CCL5 CD164 CD209 CD74 CEMP1 CHKB CISD1 CLIC3 CMAS COPB2 CSTF1 CTNND1 CTTN CYP1A1 CYTH2 DBP DIMT1 DMAC2L DMP1 DNAJC6 DSP EPHB1 ERG28
FOXM1 GNPDA1 GORASP2 GPD2 GPR161 GRM4 GUF1 HLA-DRA HOOK1 IARS2 IFNA2 JMJD6 KCNK15 KLK8 KNG1 MARS1 MNAT1 MVB12B NR3C1 NR5A2 NUSAP1 PCM1 PLXNA1 POLR1HASP PRP4K
PRR15L PSMB10 RPA3 RPL18 SLC22A1 SLC3A2 SSTR3 SYNE2 TCERG1 TIAM1 TM4SF1 TMCO1 TOP2A TOX4 TRAPPC6A ZMIZ1 ZNF768 ZNF839 ZNF84 ZNF93 ZNHIT1 ZNRF4 ZP2 ZRSR2 ZYX
ZZEF1
